Set: LJP005 SKBR3 3H-GDC-0980-0.37
Species: Homo sapiens
Database: Enrichr library LINCS L1000 Chem Pert
Set type: genes differentially expressed after treatment with a drug or compound
Resource: https://clue.io/

Up-regulated or higher (33):
CDKN1B, ANK3, SCG5, MB, DLK1, KCNJ2, PEG3, PDGFC, PDGFRL, BCHE, MYCBP2, KCNJ16, FAM13A, SCD5, CCNG2, SLC4A4, PLPP3, PTCH1, VCAN, KAT6B, PROM1, MAOA, AZGP1, TSPAN13, GALNT7,
SLC16A6, MYLIP, PLOD2, RELN, SFRP1, SULT1A1, RUFY3, IGFBP7

Down-regulated or lower (27):
- ACTB (actin beta)
- CANT1 (calcium activated nucleotidase 1)
- CCT2 (chaperonin containing TCP1 subunit 2)
- CDC25A (cell division cycle 25A)
- CEACAM6 (CEA cell adhesion molecule 6)
- CEMIP (cell migration inducing hyaluronidase 1)
- CLTB (clathrin light chain B)
- CTSZ (cathepsin Z)
- ELAVL1 (ELAV like RNA binding protein 1)
- ERF (ETS2 repressor factor)
- ETS2 (ETS proto-oncogene 2, transcription factor)
- GFUS (GDP-L-fucose synthase)
- H1-0 (H1.0 linker histone)
- LGALS4 (galectin 4)
- MAPKAPK2 (MAPK activated protein kinase 2)
- MAT2A (methionine adenosyltransferase 2A)
- NR4A2 (nuclear receptor subfamily 4 group A member 2)
- PEA15 (proliferation and apoptosis adaptor protein 15)
- PRSS3 (serine protease 3)
- RRS1 (regulator of ribosome synthesis 1)
- SERPINB5 (serpin family B member 5)
- TFRC (transferrin receptor)
- TGM4 (transglutaminase 4)
- TNC (tenascin C)
- TSPAN8 (tetraspanin 8)
- TUBA4A (tubulin alpha 4a)
- ZFP36L2 (ZFP36 like 2 zinc finger CCCH-type)
